Set: SA-89763
Species: Homo sapiens
Database: Enrichr library LINCS L1000 Chem Pert Consensus Sigs
Set type: genes differentially expressed after treatment with a drug or compound
Resource: https://maayanlab.cloud/sigcom-lincs/#/Download

Up-regulated or higher (249):
SLC26A3, MCM4, IFIT1, SMARCA2, CCNA2, DLC1, GPER1, ID1, PRDX4, GINS2, ZG16, SLC20A1, PBK, CCND2, PDE4A, TXNDC9, GUCY1A1, SCG5, ASAP2, MCM2, SMAD7, CDC20, MUC16, NPM3, NDUFAF3,
FKBP11, TIMM8B, PLPBP, ZNF606, PIGZ, SLCO2B1, ICAM2, EPCAM, WASL, G3BP1, UROD, SYT11, MRPL23, UGT2B17, ZNF562, GOLIM4, LMO3, BPHL, MCOLN1, MT1H, RNF167, CBR3, MAGED1, RPS4Y1, CYBA,
SHROOM2, SDC4, LGALS1, TUBA4A, PDE2A, PENK, ANKRD11, NCAN, HMGB3, TSPAN13, TIMM22, CNOT7, UBE2C, TREM1, ENPP1, METTL5, POSTN, PDGFC, XYLT1, KCTD5, CCND1, CXADR, DOCK4, FCER1G, NTM,
FEZ1, MYH10, TYMS, IL1RAP, IL17RB, PCSK1N, CA12, FPR1, NDUFB2, TMEM11, CCNB2, SYBU, IL1B, CBFB, CXCL13, GABRA2, MT1F, PAK6, CRLF1, SERPINI1, TIPRL, PRUNE1, LAMP5, CENPF, METRN,
TSPAN4, CDKN1B, VDAC3, ACSL3, ITGAE, COMP, CDCA4, DCK, NDUFA7, RGS4, KCNS3, DKK1, BTG3, PAF1, PDZD2, CRELD2, PLSCR3, NAA15, USP22, BIRC5, PRKACB, RCN2, PON2, LSM7, INHBA,
CCDC47, SEC23B, NT5E, CCL13, MCTP2, DPM3, HTRA1, TGFB3, ADD3, ATRN, GZMB, MT1E, MLF1, AHCY, FUS, NOP56, TAF15, HPCA, ARPP19, POLR2L, OAT, PCNA, THBS1, MT1HL1, GPM6B,
NLRP2, TOP2A, GPRC5A, LRIG1, EFNB2, TOP1, CXCL14, HAS1, B9D1, ACP6, ISLR, RFK, PRKCB, PPIF, CKS2, NXT1, ENTPD3, PDPK1, TIMP3, NDEL1, DNAJC12, PSD3, F2R, PHACTR1, VCAN,
FOXG1, SLC26A2, CCNF, C3AR1, MT1M, S100A13, BARD1, PXMP2, AQP8, SCAND1, SPOCK2, PPOX, RNASE1, NSG2, CRIP1, AKAP12, GPX7, GNAQ, LYPLA1, SCUBE2, MANF, MS4A12, COMMD4, PTPRN2, SELPLG,
WDR82, MRPS16, MT2A, SDF2L1, S100A14, SSX2IP, PARP2, MICAL2, PSMG1, DNAJC9, C3, SCAMP2, TCL1A, GNAS, NR2F6, PPP2R2B, NAT1, MRTFB, ZNF586, STXBP2, PLAT, SERPINA5, POLR3K, HMMR, SEMA4C,
MLC1, SIVA1, MT1X, ULK2, MT1G, PIGT, NFAT5, TTC19, PLGRKT, NFIB, NRIP3, IFI6, PSMD2, CRIP2, MMD, RPA3, ISG15, UAP1, ESF1, ENC1, IL4R, DCTPP1, DDRGK1, GPR88

Down-regulated or lower (247):
HOXB6, PTEN, UPF3B, MME, NQO2, DST, OGN, IRS1, BHMT2, MDFIC, ALDH1A1, RPS6KA2, CCL20, CYP1B1, ELANE, TRIB2, COLEC12, GASK1B, TAOK3, ARID4B, SAV1, SULT1C2, ICAM1, FOXN3, KRT13,
MXI1, IFNGR1, TRIM29, S100P, TMEM255A, DMTF1, LY6D, KYNU, PRAME, NTS, BHLHE41, GATA6, ATP6V1D, LGR5, NRCAM, ARPC3, IL1R2, FABP6, WNT5A, HGF, TRIM22, STAR, EDNRB, PIR, SALL1,
GOLT1B, SVIL, NID2, CFD, GULP1, ALDH1A2, SLC16A1, ACTC1, OPHN1, PERP, TMPRSS2, TMPRSS3, CALCRL, IGF2BP3, PAWR, KCNJ16, DUOX2, PSAT1, MYOF, KRT15, HOXC6, CANX, VNN1, YBX3, PLPP3,
TBC1D4, FHOD3, GRB14, SETD5, ENPEP, IGFBP6, ADH1B, PDZK1, DSG3, HSPA4L, P3H2, PPL, FRY, ADAMTS5, ANXA1, ZFPM2, PSCA, ZNF652, PSMB9, ATP5PD, DPYS, SLC38A2, DPP4, GSTA1, HEBP2,
CAV2, CRISP3, SCPEP1, BCAT1, AHCYL1, SLC38A1, HSD11B1, NR2C1, GATM, ALDH2, HSPB8, SGK1, CHAC1, SEMA6A, CD99, SEMA3C, CSTB, RND3, LCP1, REL, TBC1D9B, IRF8, HIPK3, RHCG, NDRG1,
GBP2, DMXL1, AKR1C3, STC1, CAPN6, ZSCAN31, ALDOB, NFKB2, CYP2E1, SERINC5, TPD52L1, CBS, AKR1C1, SCD, CYB5A, TNFAIP2, IRS2, TNFAIP8, CD55, COBLL1, ADM, GPX2, ITGA6, JAM3, PPFIBP2,
DES, STAT6, ACSL1, WLS, TENT4A, CADPS2, EMCN, TACSTD2, NOTCH3, FXYD2, DMPK, PHIP, OSR2, TFF1, ANXA5, C7, BTG1, APLP2, CHEK1, QPCT, TTN, PLAAT3, GNS, SLC7A11, MSMB,
ITPR1, HHEX, TCN1, ENAH, NEFH, MAP3K5, PDZK1IP1, SHMT2, OGT, CALB1, CITED2, AOX1, HTR2B, CLIP1, WBP2, ASNS, RGS13, NUP85, CDKN1A, GOLGA8A, HMOX1, ABHD4, CXCL5, TPM2, MMP12,
JUP, AKR1B10, UCHL1, COXFA4L2, PDGFD, GCNT3, BLNK, SERPINB1, RNFT1, NNT, IL15, SERPINB5, EFR3A, AKR1C2, TP63, FBP1, EGLN3, XPOT, SPINK1, LMOD1, PITX1, CDH3, EXOC7, RRAGD, TSPAN8,
MMP7, SC5D, SRD5A1, TM4SF4, MOCOS, SORD, PGD, LGALS4, AADAC, CSTA, TFPI, CRYBG1, PI3, CST1, RGS5, CST4, OLFM4, SLC3A1, CAPG, CALCOCO2, CNN2, TRIM16
